Set: Senescent Restores Chemotoxicity Aging GSE94395 1
Species: Homo sapiens
Database: Enrichr library RNAseq Automatic GEO Signatures Human
Study: GSE94395
Set type: genes differentially expressed between conditions of a GEO RNA-seq study

Up-regulated or higher (250):
ACTN4, ADAM19, AMIGO2, ANLN, APCDD1L, APOBEC3B, ARHGAP11A, ARHGAP11B, ARL6IP1, ASPM, ATAD2, AURKA, AURKB, BIRC5, BLM, BRCA1, BRIP1, BUB1, BUB1B, CBX5, CCNA2, CCNB1, CCNB2, CCNF, CDC20,
CDC25A, CDC25B, CDC45, CDC6, CDCA2, CDCA3, CDCA4, CDCA5, CDCA8, CDH2, CDH6, CDK1, CDK2, CDKN2C, CDT1, CENPE, CENPF, CENPK, CENPN, CENPO, CENPU, CENPW, CEP128, CEP55, CHAF1A,
CHEK1, CHTF18, CIP2A, CIT, CKAP2, CKAP2L, CKS1B, CKS2, CLSPN, COL5A3, CTPS1, DDX11, DDX39A, DEPDC1, DGKI, DHFR, DIAPH3, DKK1, DLGAP5, DNAJC9, DNMT1, DSP, DTL, DTYMK, E2F1,
E2F7, ECT2, EMP2, ESPL1, EZH2, FANCD2, FANCG, FANCI, FBXO5, FEN1, FGF5, FOSL1, FOXM1, GADD45B, GINS1, GINS2, GINS4, GMNN, GTSE1, H2AX, H2AZ1, HAS2, HELLS, HHIP, HJURP,
HMCN1, HMGB2, HMGB3, HMGN2, HMMR, HNRNPD, IGF2, INCENP, INHBA, IQGAP3, KCNG1, KIF11, KIF14, KIF15, KIF18B, KIF20A, KIF20B, KIF22, KIF23, KIF2C, KIF4A, KIFC1, KNL1, KNSTRN, KNTC1,
KPNA2, LIG1, LMNB1, LMNB2, LRP11, LRRFIP1, LYPD1, MAD2L1, MBNL1, MCAM, MCM10, MCM2, MCM3, MCM4, MCM5, MCM6, MCM7, MCM8, MELK, MKI67, MLPH, MMP14, MSN, MYBL2, NASP,
NCAPD2, NCAPD3, NCAPG, NCAPG2, NCAPH, NDC1, NDC80, NEK2, NEMP1, NETO2, NID2, NOTCH3, NSD2, NUF2, NUP107, NUSAP1, ORC6, PARP1, PBK, PCNT, PDLIM5, PFKP, PHF19, PIMREG, PKMYT1,
PLAUR, PLCB3, PLK1, PLK4, PLXND1, POC1A, POLE, POLQ, PRC1, PRR11, PSMC3IP, PSRC1, PTTG1, RACGAP1, RAD51, RAD51AP1, RBL1, RECQL4, RFC4, RFWD3, RNASEH2A, RRM1, RRM2, SACK1D, SGO2,
SHCBP1, SHROOM3, SKA1, SKA3, SMC1A, SMC2, SMC4, SMTN, SOCS2, SPAG5, SPC25, SPDL1, SPHK1, SPRY4, STIL, STMN1, SYNM, TACC3, TAGLN2, TCF19, THBS1, TICRR, TIMELESS, TK1, TMPO,
TOP2A, TOX2, TPM1, TPX2, TRIP13, TROAP, TTK, TUBA1B, TUBA1C, TUBB3, TUBB4B, TUBB6, TYMS, UBE2C, UBE2S, UBE2T, UHRF1, USP1, WDHD1, WDR62, WDR76, WEE1, XYLT1, ZWILCH, ZWINT

Down-regulated or lower (250):
SVEP1, FAM8A1, VCAM1, DTWD1, FBXO32, SFRP1, SLC11A2, PDE5A, RND3, SQOR, LXN, WARS1, QPRT, TNFRSF10B, C7, NTPCR, RAMP1, OLR1, SDC4, WLS, ARRB1, JMY, HLA-B, LURAP1L, MAP4K3,
IL32, BDKRB1, KCNJ2, ERN1, PODN, TMEM198B, COL3A1, CCNG1, TPT1, UBE2H, UBAC2, QSOX1, CXCL8, DDB2, SLC1A1, GPR155, HGF, ST3GAL5, DPP4, HBP1, CORIN, SOD2, GABARAPL1, FDXR, NFE2L1,
C1QTNF1, SLC7A2, CLDN1, RRM2B, PLEKHA6, MDM2, FTH1, BTG2, SATB1, MEST, CCL2, FAM162A, B4GAT1, PTCHD4, CCPG1, ELOVL2, CYB5D2, H2AC6, LIF, TPCN1, PDCD4, UGCG, SLC39A14, GASK1B, BTN2A2,
CRELD1, KIAA0319L, PLK2, ADAMTS8, ZNF219, PARP14, FIBIN, TRIM22, TXNIP, ADAMTS19, SERPING1, PLD3, CYRIA, MASP1, CAMK1D, CLIP3, TP53INP1, PDGFRL, ITGB8, BSDC1, ARRDC3, ACO1, HCFC1R1, CYBRD1, CDKN1A,
SLC30A1, IFI6, BDKRB2, AK3, NINJ1, CFB, SLC45A1, STC2, RDH10, CAMLG, WNT2, PAPPA, GTF2IP4, PNRC1, SULF1, TGFBR2, SELENOW, PBXIP1, KIAA1191, IRAK3, TNFRSF10D, POSTN, TNS3, CTSO, CROT,
CSF1, CHRDL2, DEPP1, TMEM129, SNRPN, SPATA18, WI2-1896O14.1, SQSTM1, GLRX, CNTNAP1, REEP2, BMP4, DRAM1, NXN, TNFSF15, RTN3, ICAM1, FAM110B, KLHDC2, SLC35A1, NCOA7, RARRES1, NFKBIA, CYFIP2, DCN,
PLIN2, GALNT15, LDAF1, SLC12A8, DHRS3, PREPL, CREBRF, RHBDF2, ADAMTSL4, RELB, ELL2, CERCAM, CCN4, TPST1, GFRA1, SLC16A4, ASS1, DDIT3, C1S, LRIG1, RASSF4, GDE1, SYT12, CES2, OPTN,
HEPH, CALCOCO1, RARRES2, PRSS12, PPP1R3C, GPRC5B, CCDC57, FAXDC2, C3, ZC3H12A, PLTP, BMPER, PTGIS, STAT1, ALKAL1, BTN3A1, IGDCC4, LUM, VSIR, ATP8B4, GPX1, DCAF8, ATF3, FAM43A, STOM,
IGFBP2, BTN3A3, THBS2, IGFBP5, C1R, F2RL2, SERPINB2, SIK1, CCND2, SAT1, S1PR3, SESN2, MXI1, TRANK1, TIMP1, ARRDC4, PGRMC2, CTSF, TNFAIP3, EDA2R, SDK1, AZI2, ITGA7, CXCL10, LPAR1,
IL1B, GPRC5A, GDF15, ADCY6, PTX3, MXD4, STAT2, ZMAT3, IGFBP3, TNFAIP2, CYP1B1, DYRK1B, RETSAT, IL6, FGF7, HLA-E, PIK3IP1, RCN1, CTSK, NTN4, IER3, HEG1, TNFSF18, PLD1, NFKB2
